Set: CPC006 WSUDLCL2 6H-chemistry 2804-10.0
Species: Homo sapiens
Database: Enrichr library LINCS L1000 Chem Pert
Set type: genes differentially expressed after treatment with a drug or compound
Resource: https://clue.io/

Up-regulated or higher (146):
AAK1, AASS, ABCF2, ABR, ACAA2, ADAM28, ADAMTS7, ADH5, ADRA1A, ADRA2C, AK2, AKAP8L, AKAP9, AMIGO2, AMZ2, ANXA2P2, AP2S1, APBA1, APEH, APOA1, APOE, ATMIN, ATP1B1, AURKA, BAP1,
BAX, BAZ2A, BRD3OS, BTD, BTF3, C11orf71, CACFD1, CALM3, CCDC30, CCDC59, CCL17, CCL25, CCNB1, CD24, CDH3, CDHR1, CEP104, CGREF1, CLEC16A, CLN5, CLOCK, CMAS, CNGB3, CNTNAP2, CORO1A,
CTRB2, CYLD, CYP2W1, CYP51A1, DAP, DAPK1, DBP, DDX31, DENR, DICER1, DMWD, DNMT1, DYRK1B, EHD4, ENTREP3, EPOR, ERG, ERLIN1, ETAA1, FAM234B, FBXO9, FOXC2, GADD45A, GDF3, GRID2,
GRIK1, GRK6, GYS1, HFE, HHLA1, HNF4G, HSP90B1, HUNK, HUS1, IGFBP1, IL13RA1, IL16, IL17RC, IL27RA, IPPK, ISOC1, ITGB1BP1, IVD, JMJD7, JPT2, KLHL27, LAMC3, LILRB3, MCTP1, MEST,
MIS18A, MPIG6B, MPP3, MRM2, NPBWR2, NPR2, NPRL3, NR0B1, NR0B2, NR3C1, NTRK2, OGT, PHGDH, PKLR, PLA2G2E, PLEKHH3, PLPBP, PLXDC1, POLG2, PPP1CA, PPWD1, PRCP, PTK2B, PTMA, PTPRC,
PTPRJ, RAD50, RFC5, RFX1, RITA1, SFRP1, SOX11, SPAG4, SPICE1, TAF1A, TFDP2, TJAP1, TMEM258, TRAP1, TRIM13, UBE2C, VWA7, ZNF362, ZNF451, ZNF586, ZWINT

Down-regulated or lower (75):
- SLC35F2 (solute carrier family 35 member F2)
- TGOLN2 (trans-golgi network protein 2)
- TLR4 (toll like receptor 4)
- ALDH1B1 (aldehyde dehydrogenase 1 family member B1)
- SMNDC1 (survival motor neuron domain containing 1)
- ZYX (zyxin)
- HESX1 (HESX homeobox 1)
- FPGS (folylpolyglutamate synthase)
- CCHCR1 (coiled-coil alpha-helical rod protein 1)
- CDK17 (cyclin dependent kinase 17)
- PPP1R17 (protein phosphatase 1 regulatory subunit 17)
- AKR1C1 (aldo-keto reductase family 1 member C1)
- YWHAE (tyrosine 3-monooxygenase/tryptophan 5-monooxygenase activation protein epsilon)
- ANO10 (anoctamin 10)
- CLEC4M (C-type lectin domain family 4 member M)
- ZSCAN12 (zinc finger and SCAN domain containing 12)
- EPHX2 (epoxide hydrolase 2)
- ZNF79 (zinc finger protein 79)
- HK3 (hexokinase 3)
- NTRK2 (neurotrophic receptor tyrosine kinase 2)
- CD164 (CD164 molecule)
- BMP8B (bone morphogenetic protein 8b)
- CTAG2 (cancer/testis antigen 2)
- PEBP1 (phosphatidylethanolamine binding protein 1)
- DNAH9 (dynein axonemal heavy chain 9)
- FFAR2 (free fatty acid receptor 2)
- ATP2C1 (ATPase secretory pathway Ca2+ transporting 1)
- EPB41L2 (erythrocyte membrane protein band 4.1 like 2)
- PSMB10 (proteasome 20S subunit beta 10)
- GSK3A (glycogen synthase kinase 3 alpha)
- KLHDC10 (kelch domain containing 10)
- TNFSF13 (TNF superfamily member 13)
- PIK3R4 (phosphoinositide-3-kinase regulatory subunit 4)
- KCNJ5 (potassium inwardly rectifying channel subfamily J member 5)
- DAG1 (dystroglycan 1)
- ZNF451 (zinc finger protein 451)
- ZNF821 (zinc finger protein 821)
- KDSR (3-ketodihydrosphingosine reductase)
- ZNF443 (zinc finger protein 443)
- PPP1R12B (protein phosphatase 1 regulatory subunit 12B)
- ACOT7 (acyl-CoA thioesterase 7)
- ZNF83 (zinc finger protein 83)
- CLSTN1 (calsyntenin 1)
- ABCA5 (ATP binding cassette subfamily A member 5)
- DFFB (DNA fragmentation factor subunit beta)
- ERLIN2 (ER lipid raft associated 2)
- ZSCAN16 (zinc finger and SCAN domain containing 16)
- ZNHIT3 (zinc finger HIT-type containing 3)
- EFNA4 (ephrin A4)
- ADAM3A (ADAM metallopeptidase domain 3A (pseudogene))
- CNTNAP1 (contactin associated protein 1)
- DDX17 (DEAD-box helicase 17)
- PTPRK (protein tyrosine phosphatase receptor type K)
- FMO2 (flavin containing dimethylaniline monoxygenase 2)
- CEP164 (centrosomal protein 164)
- NTRK3 (neurotrophic receptor tyrosine kinase 3)
- NPC1 (NPC intracellular cholesterol transporter 1)
- HMGCS1 (3-hydroxy-3-methylglutaryl-CoA synthase 1)
- DLD (dihydrolipoamide dehydrogenase)
- ESRP2 (epithelial splicing regulatory protein 2)
- NRIP1 (nuclear receptor interacting protein 1)
- ZNHIT6 (zinc finger HIT-type containing 6)
- HNRNPL (heterogeneous nuclear ribonucleoprotein L)
- ZNF783 (zinc finger protein 783)
- ELF4 (E74 like ETS transcription factor 4)
- CD59 (CD59 molecule (CD59 blood group))
- LPGAT1 (lysophosphatidylglycerol acyltransferase 1)
- EFCAB14 (EF-hand calcium binding domain 14)
- ZNHIT2 (zinc finger HIT-type containing 2)
- ZNF862 (zinc finger protein 862)
- NQO2 (N-ribosyldihydronicotinamide:quinone dehydrogenase 2)
- DPYD (dihydropyrimidine dehydrogenase)
- PTK2 (protein tyrosine kinase 2)
- CYP3A43 (cytochrome P450 family 3 subfamily A member 43)
- ABCA6 (ATP binding cassette subfamily A member 6)
